Idarubicin (hydrochloride)_NCI-H460
Homo sapiens, Harmonizome dataset Tahoe Therapeutics Tahoe 100M Perturbation Atlas

Idarubicin (hydrochloride) perturbation in NCI-H460 cell line (Tahoe Therapeutics)

Set type: drug perturbation
Association: gene-drug perturbation associations by differential expression of gene following drug perturbation
Measurement: gene expression by RNA-seq

Increased expression (100):
POLR2A, MDM2, KLHL29, PTPRG, HSP90B1, PRKCA, HDAC4, FBXL7, SERINC5, MAST4, TPM3, RABGEF1, GPHN, SFTPA2, APLP2, NTN1, P4HA1, ERO1B, HLA-A, FLNA, TMEM117, BMPR2, SDK1, RAB7A, RPS6,
SCD, NSUN6, ABTB2, MLEC, FLRT2, FSTL4, GPC5, REV3L, CEMIP2, TNRC6C, SEPTIN9, NOPCHAP1, PCDH9, HLA-E, HLA-B, SLC12A2, GPATCH2L, PCSK5, POLH, XYLT1, ITFG1, STC1, KDM5B, EPB41L2, ANXA4,
SLC9A1, EGR1, LHFPL6, STAT3, PIK3R3, SECISBP2, ARL15, LARGE1, CPEB4, RPS12, AUTS2, SLIT2, AKAP12, KALRN, EEF1A1, PKP4, FNIP1, ITPR2, LRRC23, LMNA, KIF26B, INTS6, CASZ1, ACLY, CACNA2D1,
LGALS12, EPHA4, KDM4B, BBS9, DGKH, NFE2L1, CASK, PTPRK, CUX1, PBX3, USP36, ABTB3, FAM219A, SYAP1, HEXIM1, FGF13, CSNK1G1, RANBP17, COL27A1, ZMAT3, NCOA1, LARP1B, TLN1, SVIL, MAP1LC3B

Decreased expression (100):
PDE4D, CDH11, ASPH, EFNA5, GDA, GAPDH, PSD3, TXNRD1, COL5A2, TRIO, NAMPT, CXCL8, NEK7, PDLIM5, RASSF8, MYOF, FNDC3B, NRCAM, KYNU, HSPA5, SLC7A11, SPOCK1, COL8A1, SMYD3, EPB41L3,
CYP1B1, DOCK4, TM4SF1, DST, PTMA, CD55, LIMCH1, SRGAP1, PDE10A, PLCB1, HSPD1, SEMA3A, ELL2, DCBLD2, PTPN12, SLC39A8, RTN4, NT5C2, TFPI2, TFPI, CTSC, CD109, TNPO1, FTL, CDH13,
TMSB10, HSP90AB1, HNRNPA2B1, PALLD, CRIM1, SLC7A2, SPAG9, NPAS2, HSP90AA1, GRAMD1B, ADAMTS6, LDHA, SPTBN1, AGFG1, ZEB2, ATP2B1, TGFBR1, RTN1, PGK1, GBE1, MFF, COL4A5, FLNB, ACTG1, P3H2,
BASP1, RPS24, NALF1, CENPF, PCBP3, RBM39, ENAH, SH3KBP1, NCOA7, ARHGAP29, TBC1D8, RAB3B, SLC44A1, CSGALNACT1, NF1, RPL23, ANXA2, COL4A6, ANXA1, NPM1, GNGT1, HIF1A, MATR3, ITGB1, AKT3
